Gene list: trichostatin A-3177
Species: Homo sapiens
Database: Harmonizome dataset CMAP Signatures of Differentially Expressed Genes for Small Molecules
Set type: small molecule perturbation
Association: gene-small molecule associations by differential expression of gene following small molecule perturbation
Measurement: gene expression by microarray

Increased expression (99):
ACSBG1 ADD3 ADM AFDN-DT AHNAK2 ALDOB ALDOC ANG APLP1 ARG1 BMP7 CAVIN1 CCDC28A CDKN2D CLGN COL6A1 CORO1A CRISPLD2 CYLD CYP26B1 CYP46A1 DHRS2 DLX2 DLX4 DNAJC12
DUSP10 DYNC2H1 DYRK3 EAF2 EFNB3 ELOVL4 EPB41L1 EPOR ETV5 FKBP1B FSCN1 FYN GIPR GLDC GLRX GRK5 HAMP HEY1 ID4 IFIT1 IL1RN KIAA0040 KIAA0513 KIF21B LIMA1
MAP1B MAP3K13 MAPRE2 MAPRE3 MAST3 MBNL2 MIOS MITF MMD NEK1 PADI3 PIK3CD PLCB1 PMEL PRPH PSD4 RAI2 REEP1 RGCC RGL1 RNASE4 RPS6KA2 RUNDC3B SCG2 SCML1
SELENOP SERPINB5 SERPINB9 SERPINE1 SERPINI1 SH3GL3 SIRT4 SNAI2 SNN ST3GAL5 STON1 TGFBR3 THEMIS2 TMEM45A TRAFD1 TUFT1 TXNIP ULBP2 VIPR1 WNT2B ZBTB18 ZCCHC24 ZDHHC11 ZNF204P

Decreased expression (100):
- ACKR3 (atypical chemokine receptor 3)
- ADGRA3 (adhesion G protein-coupled receptor A3)
- ADNP (activity dependent neuroprotector homeobox)
- ALG12 (ALG12 alpha-1,6-mannosyltransferase)
- ALOX12P2 (arachidonate 12-lipoxygenase pseudogene 2)
- AP5S1 (adaptor related protein complex 5 subunit sigma 1)
- ARHGEF16 (Rho guanine nucleotide exchange factor 16)
- BANP (BTG3 associated nuclear protein)
- BRINP3 (BMP/retinoic acid inducible neural specific 3)
- CALHM2 (calcium homeostasis modulator family member 2)
- CASD1 (CAS1 domain sialic acid O acetyltransferase 1)
- CBFA2T3 (CBFA2/RUNX1 partner transcriptional co-repressor 3)
- CBR3 (carbonyl reductase 3)
- CCND1 (cyclin D1)
- CCNO (cyclin O)
- CDC7 (cell division cycle 7)
- CHKB (choline kinase beta)
- COIL (coilin)
- CYP26A1 (cytochrome P450 family 26 subfamily A member 1)
- DEAF1 (DEAF1 transcription factor)
- DKK1 (dickkopf Wnt signaling pathway inhibitor 1)
- EGLN1 (egl-9 family hypoxia inducible factor 1)
- EGR3 (early growth response 3)
- EMSY (EMSY transcriptional repressor, BRCA2 interacting)
- EOGT (EGF domain specific O-linked N-acetylglucosamine transferase)
- FJX1 (four-jointed box kinase 1)
- FOXA1 (forkhead box A1)
- GMEB1 (glucocorticoid modulatory element binding protein 1)
- GPR87 (G protein-coupled receptor 87)
- GUF1 (GTP binding elongation factor GUF1)
- HIRIP3 (HIRA interacting protein 3)
- HIVEP1 (HIVEP zinc finger 1)
- IL15RA (interleukin 15 receptor subunit alpha)
- INHBB (inhibin subunit beta B)
- IRS1 (insulin receptor substrate 1)
- IRX5 (iroquois homeobox 5)
- KEAP1 (kelch like ECH associated protein 1)
- KPTN (kaptin, actin binding protein)
- LANCL2 (LanC like glutathione S-transferase 2)
- LDHB (lactate dehydrogenase B)
- LMNB1 (lamin B1)
- LUC7L2 (LUC7 like 2, pre-mRNA splicing factor)
- LY6G5C (lymphocyte antigen 6 family member G5C)
- LYZ (lysozyme)
- MCM9 (minichromosome maintenance 9 homologous recombination repair factor)
- MEPCE (methylphosphate capping enzyme)
- MEX3C (mex-3 RNA binding family member C)
- MON1B (MON1 vesicular trafficking associated B)
- MSL1 (MSL complex subunit 1)
- MTR (5-methyltetrahydrofolate-homocysteine methyltransferase)
- NACC2 (NACC family member 2)
- NME6 (NME/NM23 nucleoside diphosphate kinase 6)
- NSMAF (neutral sphingomyelinase activation associated factor)
- NUAK1 (NUAK family kinase 1)
- OPA3 (outer mitochondrial membrane lipid metabolism regulator OPA3)
- PDGFA (platelet derived growth factor subunit A)
- PP14571
- PPT2 (palmitoyl-protein thioesterase 2)
- PRR15L (proline rich 15 like)
- PTPN9 (protein tyrosine phosphatase non-receptor type 9)
- RASGRP1 (RAS guanyl releasing protein 1)
- RASSF8 (Ras association domain family member 8)
- RCC1L (RCC1 like)
- RPRM (reprimo, TP53 dependent G2 arrest mediator homolog)
- SCMH1 (Scm polycomb group protein homolog 1)
- SCRN1 (secernin 1)
- SCUBE2 (signal peptide, CUB domain and EGF like domain containing 2)
- SETDB1 (SET domain bifurcated histone lysine methyltransferase 1)
- SFMBT1 (Scm like with four mbt domains 1)
- SKA1 (spindle and kinetochore associated complex subunit 1)
- SLC6A14 (solute carrier family 6 member 14)
- SMYD5 (SMYD family member 5)
- SNHG3 (small nucleolar RNA host gene 3)
- SNRNP35 (small nuclear ribonucleoprotein U11/U12 subunit 35)
- SREK1 (splicing regulatory glutamic acid and lysine rich protein 1)
- SRGN (serglycin)
- STAG3L4 (STAG3 cohesin complex component like 4 (pseudogene))
- STC2 (stanniocalcin 2)
- TET3 (tet methylcytosine dioxygenase 3)
- TMEM268 (transmembrane protein 268)
- TMEM62 (transmembrane protein 62)
- TOE1 (target of EGR1, exonuclease)
- TRIB3 (tribbles pseudokinase 3)
- TRIM16 (tripartite motif containing 16)
- TRIM8 (tripartite motif containing 8)
- TRMT2A (tRNA methyltransferase 2A)
- TRMU (tRNA mitochondrial 2-thiouridylase)
- TSKU (tsukushi, small leucine rich proteoglycan)
- UBL4A (ubiquitin like 4A)
- UBXN8 (UBX domain protein 8)
- XBP1 (X-box binding protein 1)
- YAP1 (Yes1 associated transcriptional regulator)
- YJU2 (YJU2 splicing factor homolog)
- ZBED1 (zinc finger BED-type containing 1)
- ZBTB3 (zinc finger and BTB domain containing 3)
- ZHX2 (zinc fingers and homeoboxes 2)
- ZIC1 (Zic family zinc finger 1)
- ZNF573 (zinc finger protein 573)
- ZNF768 (zinc finger protein 768)
- ZNF787 (zinc finger protein 787)
